Experiment: MECP2 KO MOUSE GSE8720 CREEDSID GENE 2416 DOWN
Species: Mus musculus (genes given as human orthologs)
Database: ChEA3 benchmark signatures
Content: genes that go down after a single transcription factor is knocked out, knocked down or overexpressed (GEO study)

Genes (241):
AAMP, AARS2, ABCA2, ABCB6, ABRACL, ACOT1, ADAMTSL2, ADCYAP1, ADGRE1, AGL, AIFM3, ALG13, AR, ARHGAP11A, ARHGDIG, ARHGEF15, ARRB2, ATP7A, B3GALT2, B4GALT2, B9D1, BDH2, BDNF, BFSP2, C1QTNF3,
C1QTNF4, CACNG3, CALCR, CALR3, CARD10, CAST, CBLN2, CCN3, CD24, CD99L2, CDH11, CDHR1, CDKN3, CDO1, CFAP54, CHD3, CHIC1, CHRNA6, CKMT1A, CLSTN3, CRH, CYB5R1, CYP7B1, DGKA, DHRS13,
DOC2A, EBF4, EFCAB10, EFNA3, EFNB3, EHBP1L1, EML1, ENTPD3, EPHX2, ETNK1, EYA2, FADS1, FAM131B, FBXL6, FGF13, FGF18, FHIT, FKBPL, FXYD5, FXYD7, G6PC3, GABRG1, GADL1, GALK1, GAMT,
GAST, GDPD2, GLRA2, GPC5, GPR101, GPR162, GPX2, GPX3, GRIA3, GRP, GSAP, GSS, GSTA4, GSTM4, H2BC13, H2BC21, H2BC4, HAUS3, HEY1, HFE, HIGD1A, HMGB3, HMGN5, HNMT, HPCA,
HS3ST5, HSPB6, HTR2C, HYCC1, IER3, IGFBP5, IL18, IL5, IQCK, ITM2A, KANTR, KCTD12, KIF1A, KLHL1, KLHL4, LINGO3, LIPK, LMO2, LORICRIN, LRP10, LRTM2, LY6H, MACROD1, MAL2, MAOA,
MARCHF4, MARCKS, MATK, MBTPS2, MEGF10, MEIG1, MIR425, MIRLET7D, MMAA, MMP17, MSRB2, MTCH1, MTFP1, MVD, MYOM2, NDRG2, NPR3, NREP, NUDT17, NXPH4, OLFM3, PALMD, PBXIP1, PCDHB12, PCDHB9,
PDHX, PDIA3, PDXP, PFKFB3, PHF10, PHF23, PHKA1, PI16, PIM2, PKIB, PLA2G7, PLIN5, PLP1, PMFBP1, PNMA1, PNMA3, POLD4, PPCS, PPM1J, PPP1R1A, PRADC1, PRDX3, PRELID3B, PRPSAP2, PSAT1,
PTGER4, PTGR1, PTRH1, RAB26, RAB29, RAB34, RAC3, RANGRF, RHBDD1, RHOU, RIDA, RNASE6, RNPEP, RSPH4A, S100A11, SAMD12, SBSPON, SCAI, SDF2L1, SEC22C, SEC61A2, SEMA4A, SERPINB9, SERPINE2, SGK2,
SHISA2, SHISA3, SLC10A3, SLC18B1, SLC29A1, SLC39A12, SLC46A1, SLC6A15, SLC7A3, SLC7A4, SLCO4C1, SLITRK1, SPATS1, SQOR, STAT6, STBD1, STMND1, SVOPL, SYNGR3, SYT7, SYTL2, TACR3, THUMPD1, TM4SF5, TMEM141,
TMEM150A, TMEM35A, TMEM63C, TRAF3IP2, TRAM1L1, TRHR, TRPC3, TSPAN6, TSPYL5, UNC119, VASN, VOPP1, VSTM2A, VWA5A, WLS, YDJC
